ZXDB
Homo sapiens, Harmonizome dataset CM4AI KOLF21J CRISPRi Gene Perturbation Atlas

zinc finger, X-linked, duplicated B. The ZXDB gene is one of a pair of duplicated zinc finger genes on chromosome Xp11.21 (Greig et al., 1993 [PubMed 8268913]); see also ZXDA (MIM 300235).[supplied by OMIM, Jul 2010] (NCBI Entrez Gene Database, 158586)

Set type: gene perturbation
Association: gene-gene perturbation associations by differential expression of gene A following perturbation of gene B
Measurement: gene expression by RNA-seq

Increased expression (254):
SCN3A, TFPI, STX11, TTC36, TEKT2, THEMIS, SPX, PTX3, CPLX1, GJA9, SLC46A2, NCCRP1, DGCR6, PNPLA1, GHRH, TBC1D22A, MS4A13, PDF, FMO2, EPCIP, SMPD1, TMEM236, GATA4, CEACAM5, CD79A,
LGALS14, GALP, CD300LG, SLC2A5, APOBEC3A, ATP8B2, ADH1C, OPRL1, GPR26, XKR3, PCDH8, TSPAN1, TREX2, GCKR, GLRA3, SP7, SPINK13, OR6B1, TMEM52B, PITX3, ABRA, RBP4, FGF6, EMCN, PIWIL1,
HES2, MAS1, HMX1, ATP1A4, PTK6, LRRC63, SPINK14, RSPO1, SBSN, DMP1, NKX2-2, FOXD1, RLBP1, DNMT3L, SLC22A11, SLC22A14, CLDN2, MAGEB1, NHLRC1, GOLGA7B, PTP4A1, MEOX1, OLAH, DSG1, CCR4,
IRF5, TAS2R5, BLNK, NCF1, CASP4, DDN, SPDYE4, AMTN, HNF1B, SSMEM1, F5, RAX, IL22RA2, HLX, PTH, NYAP2, LAX1, ACE2, CDH5, MS4A4A, SIGLECL1, SLAMF1, FNDC8, C11orf16, CPA5,
CYS1, TRIM50, CFAP65, CGB7, ENTPD8, C2CD4A, PKDREJ, WFDC8, GML, AKR1B10, LTB4R2, KCNA6, CEBPE, HCRT, MAMDC4, H1-6, ADAMDEC1, AGXT2, P2RY13, COX7B2, EZHIP, CIBAR2, SERPINB3, PPP1R27, CNGB1,
MINDY4B, RHEX, ADAMTSL4-AS2, CD28, CTSS, TMEM270, JAML, KCNN4, VWA7, RGCC, SPDYE9, SIAH3, RAB40AL, TH, ZMYND10, ANGPTL6, RERGL, OXER1, PNLIPRP1, ZNF534, HHIPL2, NLRP5, ADGRG3, POTEF, TRPM5,
CD8A, SRGN, ANXA8, STMN4, CLHC1, THEM5, ATP6V0D2, BIN2, ANGPTL5, C9orf57, CSF3R, NGB, IRX1, SLC34A2, DES, ERMN, SMYD1, PRSS55, PRSS57, DBX2, NLRP9, GPR33, RAX2, ACRBP, ADAM12,
HSPA1L, CES3, FKBP6, BBX, LOC122526780, HLTF, MRPS24, AJUBA, EPC2, TMEM87B, SCARA5, ANGPT2, RSRP1, CDKN1B, INHBE, ARHGEF10, TASOR, GPR173, AMPD3, HTR3E, EMD, DENND4B, H1-5, GINM1, FAM167B,
KCNH3, TRIM56, POU2F2, CARD11, MAPKAP1, ZNF460, SLC35H1, PRKAB1, TLE4, ZNF804A, THSD8, PRR14L, GPR34, MUC16, EXD1, TP53BP2, CFAP144, TMEM179, ZBTB47, MEP1B, UPK3B, CHMP4A, SWT1, XPR1, GABARAPL1,
GAD2, C1orf21, HSPBP1, MSMO1, ABHD8, PDPR, BID, TGFBI, TGFA, ITGA5, MACROD2, ATRAID, LRRC23, TECPR1, SPIN4, ZCCHC2, SCAMP1, ARHGEF18, PNISR, TTC38, TNFAIP1, SMPD2, TOR1A, SAP30, ZNF527,
SSRP1, STAR, DCLK3, MYO3B

Decreased expression (123):
UPK1A, CXCL14, FLT4, ATP2A1, RAPGEF3, GPR183, NFAM1, PCDHA7, HBA2, SERPIND1, UPB1, HCRTR1, GH2, GLUD2, TMEM86B, FOXA2, TMEM45B, TAS2R19, CDC23, ETV7, AVP, CA7, GGN, MSMP, RIPPLY2,
CALR3, ASTL, CCN3, IHO1, NPFFR1, EFCAB13, TIMD4, PROC, IDI2, INPPL1, RPLP1, ABRACL, DBNDD1, ACAP1, TGFBR3L, EPHX4, INAFM1, BTBD17, RAE1, DEDD2, CCNE2, DET1, MT1G, ACAD9, RLN2,
PPP2R1A, SPIN2A, TDG, ZNF268, MAGED2, DLGAP5, SEC61G, CBX2, CAPN3, FNDC7, KLHL10, FCGBP, KLF9, RASGRP3, ACOX2, KATNB1, NDUFA11, SNX31, ANKRD24, AKTIP, RABGGTA, RNF139, RBM15, C9orf153, ZNF575,
NME5, LPGAT1, IFI27L1, KLK6, ALPK1, PWP1, IGFBP5, DNAJB12, BCAS1, RPS27A, PEX3, DIABLO, CIRSR, POFUT1, POLRMT, PRDM14, MPND, NOMO2, SYNJ1, RPS6KA3, NDUFAF4, LAPTM4B, SMDT1, C4orf36, GIGYF2,
SRSF12, CD63, PPWD1, FLCN, ALAD, ST8SIA5, SORL1, CEACAM19, BNC2, LRGUK, INSIG2, JAKMIP1, ARMH4, EDIL3, RAB8A, MID1, FN3K, DACH1, BRINP2, ASNS, NBPF14, MCM2, NPRL2
